Organism: Mus musculus
Source: Enrichr library TF Perturbations Followed by Expression
Set type: genes differentially expressed after knockdown, knockout, mutation or overexpression of the named gene
Resource: http://www.ncbi.nlm.nih.gov/geo/

Up-regulated or higher (195):
Abcg1, Actg1, Actr1a, Aldoa, Arl2bp, Atp5f1a, Atp5f1d, Atp5mc2, Atp6v0c, B2m, Banf1, Btf3, C12ORF57, Calm1, Calm3, Ccr7, Cct2, Cct4, Cd164, Cd2, Cd37, Cd5, Cd52, Cd9, Cdk4,
Cfl1, Cnbp, Coro1a, Coro1b, Cotl1, Csnk1g2, Ctsd, Dazap2, Dnajb1, Dtx1, Dusp1, Eif5a, Elob, Emp3, Ephx1, Fau, Fis1, Gapdh, Gimap6, Gm2a, H1f5, H2ac21, H2ac7, H2bc13, H3c10,
H3c11, H3c2, H3c3, H3c6, H3f3b, H4c1, H4c2, H4c4, H4c6, H4c9, Herpud1, HIST2H4A, Hmga1, Hmgn2, Hnrnpf, Hsp90ab1, Ifngr1, Igbp1, Ikzf1, Il21r, Il2rb, Il2rg, Izumo1r, Jund, Klf2,
Laptm5, Lfng, Lrrc32, Lsp1, Max, Med10, Mettl23, Mif, Mrpl52, mt-Co2, Psap, Mtmr12, Mxd1, Myl12b, Necap2, Nfkbia, Npm1, Nr1i3, Nr4a1, Ntan1, Nutf2, Otulinl, P2ry10, Pigq, Ppp1ca,
Prelid1, Prkab1, Psenen, Psme1, Ptbp1, Ptma, Ptprcap, Puf60, Rabac1, Rac2, Rap1b, Rhog, Rmrp, Rn7sk, RNA28S5, Rnasek, Rpl11, Rpl17, Rpl18, Rpl18a, Rpl19, Rpl21, Rpl23, Rpl24, Rpl27,
Rpl27a, Rpl28, Rpl29, Rpl3, Rpl35, Rpl36, Rpl37, Rpl38, Rpl7a, Rpl8, Rpl9, Rps10, Rps11, Rps15, Rps18, Rps24, Rps26, Rps3, Rps4x, Rps9, S100a10, S100a11, Sat1, Scamp3, Sell,
Serinc1, Sh3bgrl3, Slc15a2, Slc2a3, Slc35e1, Slc3a2, Slc50a1, Smpdl3a, Snord14d, Snord14e, Snord32a, Snord35b, Snord57, Snrpe, Spcs2, Spint2, Sqstm1, Srgn, Ss18, Sumo2, Taf10, Tagap, Tbca, Tcf7, Tgif1,
Thy1, Tle5, Tmem59, Tmsb4x, Tnfaip3, Tnfrsf18, Tnfrsf4, Trmt112, Tuba1a, Ubac2, Ubc, Ube2i, Ube2n, Uba52, Ubl5, Vps28, Wsb1, Xtbd1, Ywhaz, Zfp36l1

Down-regulated or lower (314):
Nlrc5, Herc1, Helz, Ddx60, Rps29, Rps5, Gbp7, Pdcd4, Inpp4b, Srcap, Cyth4, Ogfr, Prkcq, Hipk1, Il7r, Mtmr6, Sar1b, Slfn5, Ifi209, Tmem64, Mycbp2, Zyg11b, Ctla4, Ssb, Dnajc7,
Hnrnpu, Cmtr1, Samhd1, Eno1, Snora16a, ADSS, Kmt2a, Dgka, Clint1, Treml2, Fyn, Atp2b1, Nipbl, Hnrnpul2, Ikzf4, Cd48, SNORA2C, Cert1, Prpf8, Mir142, Rb1, Nsd1, Sf3b1, Mbd2, Rpl13a,
Dcaf7, Fermt3, Rack1, Arfgef1, Stat1, Snord15a, Cxcr4, Cd2ap, Hp1bp3, Itm2a, Rab27a, Ncoa3, Gpr65, Snord104, Pabpc1, Gimap7, Iqgap1, Ddit4, Cytip, Pnrc2, Gstp1, Ppp2r5a, Rpl12, Pds5a, Trip12,
Calm2, Eif1, Zfc3h1, Samd9l, Btla, Ube2h, Syncrip, Zmym5, Snord49b, Parp14, Rpl31, Rfc5, Mtmr3, Cox20, Kbtbd11, GVINP1, Tcf20, Tasp1, Son, Tram1, Fubp1, Itga4, Glg1, Pum2, Rapgef6,
Snord33, Rnu12, Sdha, Snord22, Cnot6l, Sesn1, Crim1, Ddx3y, Mcl1, Dock10, Ly9, Nsd3, Pip4k2a, Actr3, Rpl23a, Tln1, Leprotl1, Rigi, Ep300, Snord49a, Rnf114, Snord82, Rpl10, Kmt2d, Utrn,
Clk1, Arl6ip1, Snord61, Lman2l, Rpl6, Gimap4, Mir23b, Cmtm6, Ifit1, Cdc42, Krtap5-4, Tes, Ets1, Snord118, Ppp6r1, Prrc2c, Gas5, Rsrp1, Snord47, Cnot1, Nlk, Arhgef18, Sesn3, Fryl, Ift80,
Pfn1, Papola, Med12, Luc7l3, Pak2, Dennd1c, Dhx9, Pnisr, Chd3, Srrt, Trpv2, Herc6, Klhl24, Actb, Shisa5, Cd96, Rplp0, Cdc42se2, Zbp1, Crlf3, Ap2m1, Adar, Myc, Snord15b, Malat1,
Etnk1, Rny3, Arf6, Rnf213, Actr2, Eef2, Hivep2, Ddx17, Nrip1, Bcl2l11, Snora23, Dhx15, Ube2d3, Macf1, Rsbn1l, Srpk1, Kmt2c, Cltc, Ppp4r2, Smg1, Smc4, Ripor2, Crebbp, Akap8, Eef1a1,
Esyt1, Serp1, Igflr1, Pik3ip1, Rbm39, Birc6, Selenow, Rpl4, Smchd1, Arhgap45, Myh9, Tbc1d8, Tasor, Arid5b, SNORA3A, Usp3, Snord55, Gbp4, Ddx6, Crebrf, Arid1a, Txnip, Rps21, Tspan32, Smad4,
Bcl11b, Srrm2, Hectd1, Edem1, Stk4, Caprin1, Ahcyl2, Rac1, Mlxip, Rps20, Ptprc, Jak1, Stat2, Csk, Pik3r1, Gpr183, Snord34, Scarna17, Gmfb, Gpr83, Rps6, Mbnl1, Slc1a5, Calr, Heca,
Nup160, Rps15a, Itgb2, Ifi35, Cd47, Magt1, Adamts6, Cyld, Hspa5, Erbin, Irgm1, Tap1, Eif4g1, Pitpnc1, Rtp4, Nup153, Adgre5, Marf1, Sbf1, Prkch, Idnk, Trim14, Hnrnpa3, Sfpq, Ikzf2,
Rps7, Pan3, Smc6, N4bp1, Usp18, Ccnd2, Atf7ip, Srsf5, Ucp2, Snord73b, Ogt, Dync1h1, Arpc5, Dock8, Satb1, Sidt1, Ldb1, Rab5c, Dicer1, Ncor1, Mcmbp, Irf7, Huwe1, Adam19, Luc7l2,
Mtrex, Thrap3, Tpt1, Gatad2b, Dtx3l, Serinc3, Ythdf3, Fos, Rpl41, Coro2a, Myb, Rbm45, Tmbim6, Ptp4a2

Set: IKZF4 KO MOUSE GSE40273 CREEDSID GENE 1061
Study: GSE40273
